CPC013 SKB 24H-np-004102-10.0
Homo sapiens, Enrichr library LINCS L1000 Chem Pert

Set type: genes differentially expressed after treatment with a drug or compound
Resource: https://clue.io/

Up-regulated or higher (56):
- ABAT (4-aminobutyrate aminotransferase)
- ABCA1 (ATP binding cassette subfamily A member 1)
- ADAMTS8 (ADAM metallopeptidase with thrombospondin type 1 motif 8)
- ADSL (adenylosuccinate lyase)
- AHCYL2 (adenosylhomocysteinase like 2)
- ALMS1 (ALMS1 centrosome and basal body associated protein)
- AMELY (amelogenin Y-linked)
- APMAP (adipocyte plasma membrane associated protein)
- APOA1 (apolipoprotein A1)
- ARHGAP35 (Rho GTPase activating protein 35)
- ASMT (acetylserotonin O-methyltransferase)
- ATP2A3 (ATPase sarcoplasmic/endoplasmic reticulum Ca2+ transporting 3)
- ATP5F1D (ATP synthase F1 subunit delta)
- ATXN1 (ataxin 1)
- BRD3OS (BRD3 opposite strand)
- CD4 (CD4 molecule)
- CDC14B (cell division cycle 14B)
- CLCNKB (chloride voltage-gated channel Kb)
- COCH (cochlin)
- CYP2R1 (cytochrome P450 family 2 subfamily R member 1)
- DCAF11 (DDB1 and CUL4 associated factor 11)
- DR1 (down-regulator of transcription 1)
- ENPP1 (ectonucleotide pyrophosphatase/phosphodiesterase 1)
- FAM234B (family with sequence similarity 234 member B)
- FBLN2 (fibulin 2)
- FGA (fibrinogen alpha chain)
- HLA-DRA (major histocompatibility complex, class II, DR alpha)
- HMGA2 (high mobility group AT-hook 2)
- HTR3A (5-hydroxytryptamine receptor 3A)
- INE1 (inactivation escape 1)
- ITGA2B (integrin subunit alpha 2b)
- ITGA8 (integrin subunit alpha 8)
- ITPKC (inositol-trisphosphate 3-kinase C)
- KCNJ12 (potassium inwardly rectifying channel subfamily J member 12)
- KCTD14 (potassium channel tetramerization domain containing 14)
- LETM1 (leucine zipper and EF-hand containing transmembrane protein 1)
- LGR5 (leucine rich repeat containing G protein-coupled receptor 5)
- LHFPL6 (LHFPL tetraspan subfamily member 6)
- MAP2K2 (mitogen-activated protein kinase kinase 2)
- MEIS3P1 (Meis homeobox 3 pseudogene 1)
- MTMR7 (myotubularin related protein 7)
- NBR1 (NBR1 autophagy cargo receptor)
- NOX4 (NADPH oxidase 4)
- NPR2 (natriuretic peptide receptor 2)
- NUBP2 (NUBP iron-sulfur cluster assembly factor 2, cytosolic)
- PAH (phenylalanine hydroxylase)
- PPP1R14D (protein phosphatase 1 regulatory inhibitor subunit 14D)
- PPP2R5D (protein phosphatase 2 regulatory subunit B'delta)
- PRNP (prion protein (Kanno blood group))
- PTK2B (protein tyrosine kinase 2 beta)
- SRCAP (Snf2 related CREBBP activator protein)
- TAF11 (TATA-box binding protein associated factor 11)
- TFEB (transcription factor EB)
- XPNPEP2 (X-prolyl aminopeptidase 2)
- ZNF362 (zinc finger protein 362)
- ZNF440 (zinc finger protein 440)

Down-regulated or lower (130):
- ASAP3 (ArfGAP with SH3 domain, ankyrin repeat and PH domain 3)
- CDV3 (CDV3 homolog)
- TCAF1 (TRPM8 channel associated factor 1)
- CCDC91 (coiled-coil domain containing 91)
- EMP1 (epithelial membrane protein 1)
- ICA1 (islet cell autoantigen 1)
- H2BC12 (H2B clustered histone 12)
- AP4E1 (adaptor related protein complex 4 subunit epsilon 1)
- KCNH6 (potassium voltage-gated channel subfamily H member 6)
- PHGDH (phosphoglycerate dehydrogenase)
- BLOC1S1 (biogenesis of lysosomal organelles complex 1 subunit 1)
- IFT122 (intraflagellar transport 122)
- WDR83OS (WD repeat domain 83 opposite strand)
- KYAT3 (kynurenine aminotransferase 3)
- CREB1 (cAMP responsive element binding protein 1)
- IFI44L (interferon induced protein 44 like)
- CCDC25 (coiled-coil domain containing 25)
- EXOC7 (exocyst complex component 7)
- GYS1 (glycogen synthase 1)
- GAPDH (glyceraldehyde-3-phosphate dehydrogenase)
- TNFRSF21 (TNF receptor superfamily member 21)
- ZNF79 (zinc finger protein 79)
- HLA-DQB2 (major histocompatibility complex, class II, DQ beta 2)
- ERBB2 (erb-b2 receptor tyrosine kinase 2)
- HSD17B11 (hydroxysteroid 17-beta dehydrogenase 11)
- DPT (dermatopontin)
- IDH2 (isocitrate dehydrogenase (NADP(+)) 2)
- ATXN7L1 (ataxin 7 like 1)
- AKT1 (AKT serine/threonine kinase 1)
- RAB15 (RAB15, member RAS oncogene family)
- CNOT8 (CCR4-NOT transcription complex subunit 8)
- RBM15B (RNA binding motif protein 15B)
- TBP (TATA-box binding protein)
- GLOD4 (glyoxalase domain containing 4)
- PPP4C (protein phosphatase 4 catalytic subunit)
- STK10 (serine/threonine kinase 10)
- AKT3 (AKT serine/threonine kinase 3)
- BCLAF1 (BCL2 associated transcription factor 1)
- CALM1 (calmodulin 1)
- CD55 (CD55 molecule (Cromer blood group))
- H4C4 (H4 clustered histone 4)
- CEACAM5 (CEA cell adhesion molecule 5)
- SKP1 (S-phase kinase associated protein 1)
- CALML5 (calmodulin like 5)
- FAS (Fas cell surface death receptor)
- ABCA2 (ATP binding cassette subfamily A member 2)
- CNOT6 (CCR4-NOT transcription complex subunit 6)
- EML3 (EMAP like 3)
- CALR (calreticulin)
- ADGRE5 (adhesion G protein-coupled receptor E5)
- CLN3 (CLN3 lysosomal/endosomal transmembrane protein, battenin)
- ACSL1 (acyl-CoA synthetase long chain family member 1)
- CUEDC1 (CUE domain containing 1)
- NAV2 (neuron navigator 2)
- COLGALT2 (collagen beta(1-O)galactosyltransferase 2)
- EIF1 (eukaryotic translation initiation factor 1)
- CTNND1 (catenin delta 1)
- SENP6 (SUMO specific peptidase 6)
- KIR2DL2 (killer cell immunoglobulin like receptor, two Ig domains and long cytoplasmic tail 2)
- EAF2 (ELL associated factor 2)
- IDUA (alpha-L-iduronidase)
- BARX2 (BARX homeobox 2)
- PPP1R3A (protein phosphatase 1 regulatory subunit 3A)
- CACNB1 (calcium voltage-gated channel auxiliary subunit beta 1)
- ASIC3 (acid sensing ion channel subunit 3)
- AIMP2 (aminoacyl tRNA synthetase complex interacting multifunctional protein 2)
- ACO1 (aconitase 1)
- PLXND1 (plexin D1)
- CNOT3 (CCR4-NOT transcription complex subunit 3)
- HNF4A (hepatocyte nuclear factor 4 alpha)
- ERMP1 (endoplasmic reticulum metallopeptidase 1)
- HOOK1 (hook microtubule tethering protein 1)
- DYNC2LI1 (dynein cytoplasmic 2 light intermediate chain 1)
- PLEKHH3 (pleckstrin homology, MyTH4 and FERM domain containing H3)
- ASRGL1 (asparaginase and isoaspartyl peptidase 1)
- APRT (adenine phosphoribosyltransferase)
- ATG4A (autophagy related 4A cysteine peptidase)
- TMA16 (translation machinery associated 16 homolog)
- TCF3 (transcription factor 3)
- DENR (density regulated re-initiation and release factor)
- ISG20 (interferon stimulated exonuclease gene 20)
- CSNK2A1 (casein kinase 2 alpha 1)
- BACH2 (BACH transcriptional regulator 2)
- IDS (iduronate 2-sulfatase)
- NOL3 (nucleolar protein 3)
- GDPD5 (glycerophosphodiester phosphodiesterase domain containing 5)
- HBEGF (heparin binding EGF like growth factor)
- CADM4 (cell adhesion molecule 4)
- METRN (meteorin, glial cell differentiation regulator)
- HDGFL3 (HDGF like 3)
- LHX1 (LIM homeobox 1)
- IFT81 (intraflagellar transport 81)
- NFIL3 (nuclear factor, interleukin 3 regulated)
- SLC35F2 (solute carrier family 35 member F2)
- ESRRA (estrogen related receptor alpha)
- CETN3 (centrin 3)
- CMPK1 (cytidine/uridine monophosphate kinase 1)
- GZMB (granzyme B)
- ALOX5AP (arachidonate 5-lipoxygenase activating protein)
- ATXN3 (ataxin 3)
- CNGB1 (cyclic nucleotide gated channel subunit beta 1)
- DNAJC22 (DnaJ heat shock protein family (Hsp40) member C22)
- DNASE2 (deoxyribonuclease 2, lysosomal)
- ZNF821 (zinc finger protein 821)
- KDM4C (lysine demethylase 4C)
- ALDH7A1 (aldehyde dehydrogenase 7 family member A1)
- CDKN2D (cyclin dependent kinase inhibitor 2D)
- CDH6 (cadherin 6)
- HESX1 (HESX homeobox 1)
- EEF1D (eukaryotic translation elongation factor 1 delta)
- SHC1 (SHC adaptor protein 1)
- CLTCL1 (clathrin heavy chain like 1)
- CEACAM6 (CEA cell adhesion molecule 6)
- FIS1 (fission, mitochondrial 1)
- SRC (SRC proto-oncogene, non-receptor tyrosine kinase)
- ATXN10 (ataxin 10)
- ARFGAP1 (ARF GTPase activating protein 1)
- TP53 (tumor protein p53)
- CCHCR1 (coiled-coil alpha-helical rod protein 1)
- SDHAF3 (succinate dehydrogenase complex assembly factor 3)
- NUP98 (nucleoporin 98 and 96 precursor)
- ANGEL2 (angel homolog 2)
- NUP133 (nucleoporin 133)
- ASF1A (anti-silencing function 1A histone chaperone)
- DKFZP547G183
- ZMYM2 (zinc finger MYM-type containing 2)
- CYLD (CYLD lysine 63 deubiquitinase)
- CPNE3 (copine 3)
- ADH5 (alcohol dehydrogenase 5 (class III), chi polypeptide)
- LINC00574 (long independently transcribed non-coding RNA 574)
